# tolazamide

Organism: Homo sapiens
Source: DSigDB
Evidence: expression signature from Connectivity Map microarrays

Down in HL60 cells (10):
COG5, COPA, CYP2R1, GUSBP3, GUSBP9, LOC100653061, LYST, MAP2K5, NUCKS1, USP10

Up in HL60 cells (3):
APP, NCKAP1L, SLC16A3

Down in MCF7 cells (1):
EPB41L1

Up in MCF7 cells (24):
ATM ESR1 GALNT4 GINS4 GNL3L GUSBP3 GUSBP9 HMGCS1 LOC100653061 LOC613037 MED18 MTUS1 NPIPB11 NPIPB3 NPIPB4 NPIPB5 PIP5K1A POC1B-GALNT4 POLR2J2 POLR2J3 POLR2J4 TRMT2B UPK3BL1 ZNF652

Up in PC3 cells (6):
- PTGS2 (prostaglandin-endoperoxide synthase 2)
- CXCL8 (C-X-C motif chemokine ligand 8)
- IL24 (interleukin 24)
- IL6 (interleukin 6)
- CXCL6 (C-X-C motif chemokine ligand 6)
- TGFB2 (transforming growth factor beta 2)
